Organism: Homo sapiens
Source: CM4AI KOLF21J CRISPRi Gene Perturbation Atlas, Harmonizome

Up-regulated genes (228):
RPL14, CX3CL1, GMFB, ARSF, PASD1, ABCA8, RPL23, KIF12, CPZ, ECI2, PLIN1, RPL13A, SNRNP27, TCAP, NPC1L1, ADGRG7, ARL14EPL, SAMD12, HSPA2, POTEI, RPL11, KIAA0825, C2CD4D, GLT6D1, RPLP2,
ISLR2, PLAAT3, TGM6, SLC12A3, SYT15, ANAPC11, GPRASP3, CIMIP6, GNG8, PCDHGA11, SPIN1, KLHL21, CRYBG1, PIWIL3, BMPR1A, RSPH4A, QPRT, F7, COX6C, MSRB2, RPL39, SMC6, INHBC, DRC7, ELP2,
PIP5K1C, H3C7, ITGAX, SLC2A7, CYC1, UBA52, PHYH, MEPE, MS4A5, DNASE1L2, ERICH6B, WFDC1, WNT9B, TOMM20, SLC35G1, KIF17, MBOAT4, HCCS, PFN1, PCDHAC2, CCDC166, APOE, MTARC1, SLC25A34, ECI1,
TIMMDC1, NEURL3, UGT1A8, ADAMDEC1, EMILIN1, ISY1, BCL2A1, NUTM2F, FGF18, S100B, TEX101, HTR4, P2RY6, PCDHB9, ASAP1, SPDYE2B, BCAT2, DPH6, RPL36, BCL2L14, MIA, CDKL4, PKP1, ENDOU, RBMX,
TRIM74, ANGPTL7, ADRB2, TMEFF1, NEDD1, TOMM7, ASXL3, TNFRSF9, HCRTR2, KCNA2, KCNT2, ZNF831, IL24, MOSMO, FAM131C, SFR1, UGP2, PLN, MYL3, TUBA1C, GP2, CREB5, RPS25, TEAD1, DIDO1,
WDFY4, FBP2, PYCARD, MTHFD2, RPLP1, ANGPTL8, MS4A13, BTN3A2, OTX2, H3C13, HSP90AB1, MDFIC, MAL, ZNF132, RPL37A, PAX7, DUSP18, CFAP276, HMX1, LARGE1, GRAP2, PPEF2, PCDHGA3, IGFL3, VWC2,
SLC39A12, DKK1, TTLL8, C11orf96, SLC26A6, RPL27A, GPSM2, HEXA, MEST, TLDC2, LSM12, LYL1, FAM90A12, CHRM4, POU2F3, LDB1, PHOX2A, DUSP29, LRRC71, HSD17B13, SFTPD, CLDN24, MR1, CST7, SLC7A5,
SIDT1, RSAD2, ESYT2, RPS28, RPS21, UGT2B11, ACKR2, RPL28, POLR1D, ACOT12, PTPN22, ST18, KCNN4, TM4SF5, TTC36, SPATA31G1, TNMD, STK16, SMIM45, TNKS2, PLCZ1, PEAK3, NOP10, GPR6, RPL24,
RPL12, NPPA, RPS8, UPK3A, TMEM52B, LCN15, C11orf16, HBZ, CEACAM1, SCGB3A2, KRABD4, FCAR, CLU, TMED9, C2CD4B, POLR1B, YIPF7, IRX4, ZNF775, HLF, SPACDR, C3AR1, TAS2R50, MGAT4C, GOLGA8R,
LYVE1, CTH, GPX4

Silenced gene: MRPS9
